CRCGN015_MCF10A_48H:N11
Homo sapiens, Harmonizome dataset Carcinogenome Chemical Perturbation Carcinogenicity Signatures

tetranitromethane 33.77 um perturbation at 48 h in MCF10A (Carcinogenome)

Set type: small molecule perturbation
Association: gene-small molecule perturbation associations by differential expression of gene following small molecule perturbation
Measurement: gene expression by L1000 assay

Increased expression (269):
FIS1, STK10, FUBP3, DNAJB14, NKAPD1, ZNF329, ZNF813, CPEB3, ELF2, KEAP1, BZW2, HOXA10-HOXA9, NUDT19, TVP23B, PPM1B, TUT7, TNKS2, ZNF562, REV1, GSPT2, NID2, SNAP91, SPCS3, TSTD2, TRIM52,
ZNF518A, ZNHIT6, CCND3, GNE, PDZRN4, CDKN2AIP, TRAPPC11, ZNF143, GOLGA8F, MAP9, BICRAL, AGA, MSANTD2, NGFR, DCUN1D4, GUCY1B1, CTSO, PDGFRL, KLHL2, ARID4A, DYNC1LI1, ARHGEF9, AASDHPPT, ZNF274, CDH10,
KLRC1, THAP10, QTRT2, B3GAT1, KLRC3, TMEM101, MGA, NUDT9, LOC128966570, FOXO4, HIRA, HERC5, TTC33, ABL1, UBE4A, PPIE, RFPL2, CD160, CBR4, TMEM106B, PSMA2, FAIM2, NUP42, NR3C2, RYR2,
NOSIP, EYA1, OPCML, CT55, TSPYL2, LRRC40, SP2, ACTR3B, ZW10, ARHGAP5, CEP192, DNAJC24, GTF2B, SOX5, RANBP17, STAT5A, SEPTIN7, ELAPOR1, MBNL3, GOLGA8N, ETFDH, MAPKBP1, SLC1A6, PPP1R12A, GSTCD,
KRT33B, VPS13A, CMTR1, SCN1A, NLGN3, UFL1, GABRB3, NKX2-2, PRR7, PI15, CCNJL, OLAH, CCDC90B, UBE2D1, RPA4, TMEM212, MAPK10, IRF2, PDE1B, DET1, ZNF506, LIPT1, KLF2, NEMF, ANKRD49,
HAUS3, TCTA, SPIN2B, CD244, PIGL, ATP8A2, MAN2A2, HSD17B11, NPTN, SLC6A1, ZNF83, TMA16, IFT74, SBNO1, PPP4R3B, TBX4, DCP2, IFIT2, SACM1L, UBXN2B, ZCCHC10, SLC6A5, EIF4E, NT5M, PHYHIP,
CUL5, SMIM7, GAR1, KIF3A, COPS4, KCNAB1, DNTTIP2, CHST7, TMEM254, EXOC1, MATK, TBK1, TMEM184C, RAPGEF2, KIF5A, LUC7L2, IL1RAPL1, TESK2, LOC122526780, CENPU, UFSP2, TAX1BP1, KDM3B, CUX2, TNFRSF6B,
ERCC6L, PAGE4, TAF5, GCM1, STAU2, ZSCAN18, SUV39H1, MAGEA8, ZNF260, SYNE1, CAAP1, NMNAT2, WASHC3, USP20, GTPBP8, SECISBP2, ANGEL2, FBXO3, AP5M1, SLC4A1AP, ANO3, LIFR, NUDT11, ZC3H4, THYN1,
STXBP3, GABRA1, ZCCHC8, TMX4, SLC5A6, ZNF532, SLITRK2, ATAD2B, NUP54, VPS11, CRNKL1, RPH3A, PKDREJ, YPEL1, ZNF135, DPY19L1, MAD2L1, PTGDR, LGMN, CDKN2D, DGKB, STRA6, STYK1, MCTP2, PCSK2,
SLC26A4, OTUD3, HMG20A, CITED1, CTBS, ANKH, APOF, NAP1L3, FRG1, DMXL1, TZMP1, GPR85, SDHD, RLF, B4GALNT1, PPP3R1, AGK, CLCC1, LMO4, ADGRB3, NUDCD3, GLI1, PARK7, ISLR, CRHBP,
ACTR6, KRABD4, TSPAN4, RNF13, DND1, FBXO34, ADAMTS3, ATP1A3, OLIG2, DNAJC7, CEP15, ABCC10, PTGS2, APOD, ACAD8, MCM9, KIAA0319, LARP7, CFP

Decreased expression (157):
HSPB1, GFUS, PRKCD, CDPF1, CTSD, NFKBIA, MT2A, PSME2, AKR7A2, PSMD2, AKR7A3, GNAI2, STXBP2, EIF4G1, ECHS1, PLOD3, ILK, PUF60, NPDC1, VAT1, IER3, PGAM4, AKR1A1, APEH, OXA1L,
CIRBP, CCND1, RALB, FAH, RPL8, ADAM15, CARMIL1, MGAT4B, TFDP1, RPS6KB2, SMARCD2, CALR, TUBA4A, P4HA2, MAPKAPK2, HLA-B, POLD4, MAN2B1, HRAS, CNN2, JAG2, DNAJB2, KIF2C, PRMT5, LOC124907782,
WASF2, EPS8L2, TOP6BL, RAC2, PKP3, RAB25, MVP, HSPE1, FN1, RHOG, SEMA3B, SERPINE1, EFNA3, VEGFB, GRINA, STUB1, PSMB5, HACD3, IFRD2, ZYX, RIC8A, PSMC4, POLR2E, NUDC, MCL1,
CERS2, AGMAT, SEMA3A, YIF1A, ZFYVE21, SQSTM1, CARM1, NBPF19, NAP1L4, STAP2, FURIN, LASP1, MAP3K2, KDELR1, CSK, YIPF5, AP1B1, TUBA4B, POLDIP2, RAB3D, PLK1, SRMS, HLA-G, SLC25A1, ST6GALNAC4,
ENO1, HLA-C, CCT3, BOP1, LAMB3, PAFAH1B3, TGFBR2, MTA1, CNPPD1, ESRP1, ARHGDIA, TUBB2A, F2RL1, CBX4, AP2M1, AK8, EXOC5, ACAA1, ZNF16, AKT1, ELL2, LPCAT3, FOSL1, EIF2B5, CYBRD1,
CD24, MRPS2, ATP5MC3, HNRNPUL1, RBM42, BCL2L1, SLC39A4, INTS3, PHB2, SHMT1, WDR55, NDRG1, NIPSNAP1, UQCRC1, CARS2, EIF4EBP1, LOX, PARL, CA2, LDHA, TEX261, LRRC42, PLIN3, ACY1, TPM4,
PHKA1, RIPK4, EPHA1, TRABD, TFG, KLF6, TMEM259
